BRD-K09299610_4-(6-methoxynaphthalen-2-yl)-N,N-diphenyl-1H-1,2,3-triazole-1-carboxamide_MCF7_24.0_h_10.0_um
Homo sapiens, Harmonizome dataset LINCS L1000 CMAP Signatures of Differentially Expressed Genes for Small Molecules

Set type: small molecule perturbation
Association: gene-small molecule associations by differential expression of gene following small molecule perturbation
Measurement: gene expression by L1000 assay

Increased expression (81):
1060P11.3, ADM, ANGPT2, ANPEP, APOA1, ASGR2, AZGP1, CA2, CD200, CD44, CHI3L1, CKAP4, CLC, COL10A1, COL11A1, COL4A5, CPE, CTSZ, CXADR, DEFA5, DPYSL3, ECM1, EDN1, ENTPD1, FABP6,
FN1, GLUL, GRB7, GREM1, HBD, HEBP2, HOXB2, HOXB6, ID1, IER5, LOC100505650, LPAR6, MFAP5, MICAL2, MMP1, MMP11, MMP12, MMP9, MPZL2, MSLN, NCAPD2, NELL2, NFE2, PDGFC, PDIA3,
PHF20, PSMF1, PTGS1, RAI14, RAMP1, RAPGEF5, RASGRP3, RGCC, RNASE1, RNF128, S100A7, S100A8, S100A9, SAT1, SCGB1D2, SCGB2A2, SERPINF1, SHB, SIRPA, SLC16A1, SPINK1, SPRY1, ST18, SULF1, TIMP3,
TMEM158, TRIM2, WNT5A, XIST, ZFP36L2, ZFPM2

Decreased expression (96):
ACBD3, ADH1B, AGR2, AKR1B1, APPBP2, ATF1, ATP6V1D, BASP1, BMI1, BST2, C7, CCN3, CETN3, CHCHD7, CHPT1, CLU, COCH, CPM, CRYZ, DAZAP2, DCPH1, DDX3Y, DEFB1, DLD, DNAJB1,
DYNLT3, EGR3, EPB41L2, ERBB3, FOLR1, FOXC1, FXYD2, G0S2, GAA, GHR, GPX3, GRB14, GSTA4, HDGFL3, HEBP1, HLTF, HOXC6, HPRT1, IGFBP1, KANK2, KLF4, KRT10, KRT15, LACTB2, LYPLA1,
MCOLN1, ME1, MGLL, MPZL1, MYO5C, NPY, NR2F2, NRIP1, PCDH9, PEG10, PFN2, PLTP, POLR2K, PPARG, PPARGC1A, PTGDS, PTGES, RARRES1, RBPMS, REEP5, RNF167, RPS11, S100A13, SCEL, SGCE,
SIK1, SLC16A7, SLC25A4, SLC25A46, SLIT2, SPEN, TBC1D16, TCIM, TERF1, TFPI2, TGFBR2, TMEM100, TOP2A, TRAM1, UFM1, USP1, USP22, VDAC1, XPO7, ZEB2, ZNF185
